Gene set: vorinostat-1645
Species: Homo sapiens
Database: Enrichr library Old CMAP
Set type: genes differentially expressed after treatment with a drug or compound
Resource: http://www.broadinstitute.org/cmap/

Up-regulated or higher (100):
- SLC25A44 (solute carrier family 25 member 44)
- GEM (GTP binding protein overexpressed in skeletal muscle)
- DNAJC6 (DnaJ heat shock protein family (Hsp40) member C6)
- RTN2 (reticulon 2)
- CXCR4 (C-X-C motif chemokine receptor 4)
- INSIG1 (insulin induced gene 1)
- RGL1 (ral guanine nucleotide dissociation stimulator like 1)
- PADI3 (peptidyl arginine deiminase 3)
- CRISPLD2 (cysteine rich secretory protein LCCL domain containing 2)
- SERPINB9 (serpin family B member 9)
- STON1 (stonin 1)
- GLS (glutaminase)
- PTCH1 (patched 1)
- DPYSL4 (dihydropyrimidinase like 4)
- SIRT4 (sirtuin 4)
- CLGN (calmegin)
- ULBP2 (UL16 binding protein 2)
- DEGS1 (delta 4-desaturase, sphingolipid 1)
- CSRP2 (cysteine and glycine rich protein 2)
- MMD (monocyte to macrophage differentiation associated)
- KIAA0513 (KIAA0513)
- SAT1 (spermidine/spermine N1-acetyltransferase 1)
- RAB40B (RAB40B, member RAS oncogene family)
- SH3GL3 (SH3 domain containing GRB2 like 3, endophilin A3)
- ZNF204P (zinc finger protein 204, pseudogene)
- MLF1 (myeloid leukemia factor 1)
- PPARD (peroxisome proliferator activated receptor delta)
- BACE1 (beta-secretase 1)
- FYN (FYN proto-oncogene, Src family tyrosine kinase)
- FKBP1B (FKBP prolyl isomerase 1B)
- KIF5C (kinesin family member 5C)
- PRPH (peripherin)
- ITPR1 (inositol 1,4,5-trisphosphate receptor type 1)
- EFNB3 (ephrin B3)
- HEY1 (hes related family bHLH transcription factor with YRPW motif 1)
- MT1X (metallothionein 1X)
- DHRS2 (dehydrogenase/reductase 2)
- DLX2 (distal-less homeobox 2)
- ISG15 (ISG15 ubiquitin like modifier)
- AHNAK2 (AHNAK nucleoprotein 2)
- NEU1 (neuraminidase 1)
- ZDHHC11 (zDHHC palmitoyltransferase 11)
- NEDD9 (neural precursor cell expressed, developmentally down-regulated 9)
- ELOVL4 (ELOVL fatty acid elongase 4)
- WDR19 (WD repeat domain 19)
- TXNIP (thioredoxin interacting protein)
- CYB5R1 (cytochrome b5 reductase 1)
- GCHFR (GTP cyclohydrolase I feedback regulator)
- ACSBG1 (acyl-CoA synthetase bubblegum family member 1)
- ST3GAL5 (ST3 beta-galactoside alpha-2,3-sialyltransferase 5)
- AGFG2 (ArfGAP with FG repeats 2)
- SELENOP (selenoprotein P)
- PIK3CD (phosphatidylinositol-4,5-bisphosphate 3-kinase catalytic subunit delta)
- MAPRE2 (microtubule associated protein RP/EB family member 2)
- RGS2 (regulator of G protein signaling 2)
- NME7 (NME/NM23 family member 7)
- NPC1 (NPC intracellular cholesterol transporter 1)
- TBXA2R (thromboxane A2 receptor)
- RAI2 (retinoic acid induced 2)
- SERPINI1 (serpin family I member 1)
- REEP1 (receptor accessory protein 1)
- ADM (adrenomedullin)
- CYLD (CYLD lysine 63 deubiquitinase)
- WIPI1 (WD repeat domain, phosphoinositide interacting 1)
- CDKN2D (cyclin dependent kinase inhibitor 2D)
- SLC17A7 (solute carrier family 17 member 7)
- RPS6KA5 (ribosomal protein S6 kinase A5)
- CCDC28A (coiled-coil domain containing 28A)
- ADD3 (adducin 3)
- GRK5 (G protein-coupled receptor kinase 5)
- MARK4 (microtubule affinity regulating kinase 4)
- SYNE3 (spectrin repeat containing nuclear envelope family member 3)
- MAP1LC3B (microtubule associated protein 1 light chain 3 beta)
- PMEL (premelanosome protein)
- TUFT1 (tuftelin 1)
- TNFAIP8 (TNF alpha induced protein 8)
- DYRK3 (dual specificity tyrosine phosphorylation regulated kinase 3)
- CXADR (CXADR cell adhesion molecule)
- AAMDC (adipogenesis associated Mth938 domain containing)
- OASL (2'-5'-oligoadenylate synthetase like)
- LYST (lysosomal trafficking regulator)
- CYP46A1 (cytochrome P450 family 46 subfamily A member 1)
- ALDOC (aldolase, fructose-bisphosphate C)
- RUNDC3B (RUN domain containing 3B)
- ZCCHC24 (zinc finger CCHC-type containing 24)
- EFNA3 (ephrin A3)
- TUBA4A (tubulin alpha 4a)
- LIMA1 (LIM domain and actin binding 1)
- TRIM2 (tripartite motif containing 2)
- NXN (nucleoredoxin)
- ARMCX2 (armadillo repeat containing X-linked 2)
- OLFML2A (olfactomedin like 2A)
- STXBP1 (syntaxin binding protein 1)
- HSD17B11 (hydroxysteroid 17-beta dehydrogenase 11)
- CAVIN1 (caveolae associated protein 1)
- RAB11FIP1 (RAB11 family interacting protein 1)
- GLRX (glutaredoxin)
- DNAJC12 (DnaJ heat shock protein family (Hsp40) member C12)
- GTF2B (general transcription factor IIB)
- CORO1A (coronin 1A)

Down-regulated or lower (100):
- LMNB1 (lamin B1)
- COIL (coilin)
- BRD9 (bromodomain containing 9)
- RASGRP1 (RAS guanyl releasing protein 1)
- NPY1R (neuropeptide Y receptor Y1)
- PLK1 (polo like kinase 1)
- SLC6A14 (solute carrier family 6 member 14)
- FJX1 (four-jointed box kinase 1)
- TLCD3A (TLC domain containing 3A)
- ESRP2 (epithelial splicing regulatory protein 2)
- PLEKHO1 (pleckstrin homology domain containing O1)
- MICALL1 (MICAL like 1)
- XBP1 (X-box binding protein 1)
- NCS1 (neuronal calcium sensor 1)
- SCRN1 (secernin 1)
- ADNP (activity dependent neuroprotector homeobox)
- VRK2 (VRK serine/threonine kinase 2)
- NRIP1 (nuclear receptor interacting protein 1)
- TSKU (tsukushi, small leucine rich proteoglycan)
- UBXN8 (UBX domain protein 8)
- HIRIP3 (HIRA interacting protein 3)
- TRPS1 (transcriptional repressor GATA binding 1)
- LMNB2 (lamin B2)
- RNF44 (ring finger protein 44)
- ZC3H4 (zinc finger CCCH-type containing 4)
- BCAR3 (BCAR3 adaptor protein, NSP family member)
- SETD1B (SET domain containing 1B, histone lysine methyltransferase)
- PTPN9 (protein tyrosine phosphatase non-receptor type 9)
- ZBED1 (zinc finger BED-type containing 1)
- MACROH2A2 (macroH2A.2 histone)
- GATA3 (GATA binding protein 3)
- LRFN4 (leucine rich repeat and fibronectin type III domain containing 4)
- ZHX2 (zinc fingers and homeoboxes 2)
- PHLDA3 (pleckstrin homology like domain family A member 3)
- TRIM8 (tripartite motif containing 8)
- GABPB1 (GA binding protein transcription factor subunit beta 1)
- FOXA1 (forkhead box A1)
- SETD6 (SET domain containing 6, protein lysine methyltransferase)
- NUAK1 (NUAK family kinase 1)
- TRIB3 (tribbles pseudokinase 3)
- IRX5 (iroquois homeobox 5)
- CTDSP1 (CTD small phosphatase 1)
- POGK (pogo transposable element derived with KRAB domain)
- URGCP (upregulator of cell proliferation)
- AKAP8 (A-kinase anchoring protein 8)
- SEMA4C (semaphorin 4C)
- INHBB (inhibin subunit beta B)
- SRSF4 (serine and arginine rich splicing factor 4)
- ACKR3 (atypical chemokine receptor 3)
- EXOSC10 (exosome component 10)
- NCOA6 (nuclear receptor coactivator 6)
- MEPCE (methylphosphate capping enzyme)
- EFNA1 (ephrin A1)
- WDR43 (WD repeat domain 43)
- FOXD1 (forkhead box D1)
- PTBP2 (polypyrimidine tract binding protein 2)
- CDC50B (cell division cycle 50 P4-ATPase accessory subunit B)
- ZNF692 (zinc finger protein 692)
- ZIC1 (Zic family zinc finger 1)
- FAM30A (family with sequence similarity 30 member A)
- MSL1 (MSL complex subunit 1)
- AP5S1 (adaptor related protein complex 5 subunit sigma 1)
- ZNF33B (zinc finger protein 33B)
- NHEJ1 (non-homologous end joining factor 1)
- CYP26A1 (cytochrome P450 family 26 subfamily A member 1)
- IRS1 (insulin receptor substrate 1)
- TMEM268 (transmembrane protein 268)
- GINS3 (GINS complex subunit 3)
- MTARC1 (mitochondrial amidoxime reducing component 1)
- AMIGO2 (adhesion molecule with Ig like domain 2)
- CDC7 (cell division cycle 7)
- MON1B (MON1 vesicular trafficking associated B)
- NR2F2 (nuclear receptor subfamily 2 group F member 2)
- CCND1 (cyclin D1)
- BANP (BTG3 associated nuclear protein)
- PRR15L (proline rich 15 like)
- NSD1 (nuclear receptor binding SET domain protein 1)
- GTF2IRD1 (GTF2I repeat domain containing 1)
- TNS3 (tensin 3)
- DKK1 (dickkopf Wnt signaling pathway inhibitor 1)
- ADGRA3 (adhesion G protein-coupled receptor A3)
- YAP1 (Yes1 associated transcriptional regulator)
- PCNT (pericentrin)
- TGFB3 (transforming growth factor beta 3)
- CTCF (CCCTC-binding factor)
- KEAP1 (kelch like ECH associated protein 1)
- TRIM16 (tripartite motif containing 16)
- SREK1 (splicing regulatory glutamic acid and lysine rich protein 1)
- NCSTN (nicastrin)
- KCTD15 (potassium channel tetramerization domain containing 15)
- CBFA2T3 (CBFA2/RUNX1 partner transcriptional co-repressor 3)
- NSMAF (neutral sphingomyelinase activation associated factor)
- RWDD3 (RWD domain containing 3)
- SFMBT1 (Scm like with four mbt domains 1)
- ZMIZ1 (zinc finger MIZ-type containing 1)
- STC2 (stanniocalcin 2)
- FOXC1 (forkhead box C1)
- BRINP3 (BMP/retinoic acid inducible neural specific 3)
- EGR3 (early growth response 3)
- SLC29A2 (solute carrier family 29 member 2)
